Set: CPC006 A375 6H-BRD-K64642496-40.0
Species: Homo sapiens
Database: Enrichr library LINCS L1000 Chem Pert
Set type: genes differentially expressed after treatment with a drug or compound
Resource: https://clue.io/

Up-regulated or higher (34):
- ADCYAP1 (adenylate cyclase activating polypeptide 1)
- ADH5 (alcohol dehydrogenase 5 (class III), chi polypeptide)
- AKAP13 (A-kinase anchoring protein 13)
- ANP32A (acidic nuclear phosphoprotein 32 family member A)
- ASRGL1 (asparaginase and isoaspartyl peptidase 1)
- C2CD5 (C2 calcium dependent domain containing 5)
- C5 (complement C5)
- CBLL1 (Cbl proto-oncogene like 1)
- CCL25 (C-C motif chemokine ligand 25)
- CDH3 (cadherin 3)
- CDHR1 (cadherin related family member 1)
- CEP76 (centrosomal protein 76)
- CFH (complement factor H)
- COL8A2 (collagen type VIII alpha 2 chain)
- CPA4 (carboxypeptidase A4)
- CPED1 (cadherin like and PC-esterase domain containing 1)
- DAPK1 (death associated protein kinase 1)
- DCAF10 (DDB1 and CUL4 associated factor 10)
- DYNC2LI1 (dynein cytoplasmic 2 light intermediate chain 1)
- ENTREP3 (endosomal transmembrane epsin interactor 3)
- FBXL12 (F-box and leucine rich repeat protein 12)
- FBXO9 (F-box protein 9)
- GABBR2 (gamma-aminobutyric acid type B receptor subunit 2)
- GRID2 (glutamate ionotropic receptor delta type subunit 2)
- GRIK1 (glutamate ionotropic receptor kainate type subunit 1)
- IGHM (immunoglobulin heavy constant mu)
- JUN (Jun proto-oncogene, AP-1 transcription factor subunit)
- KDM4A (lysine demethylase 4A)
- MAIP1 (matrix AAA peptidase interacting protein 1)
- MNAT1 (MNAT1 component of CDK activating kinase)
- PHC1 (polyhomeotic homolog 1)
- TBC1D1 (TBC1 domain family member 1)
- UBQLN2 (ubiquilin 2)
- VEGFA (vascular endothelial growth factor A)

Down-regulated or lower (12):
AP1S1, ARHGAP19, ARHGAP22, CENPA, DAG1, DAXX, EGFR, HLA-DMA, RPN1, SLC25A16, TUBB6, ZNF91
